Silenced gene: ZBTB18
Species: Homo sapiens
Database: CM4AI KOLF21J CRISPRi Gene Perturbation Atlas, Harmonizome

Up-regulated genes (296):
ABCB1, ACE2, ACSL3, ADGRF5, ADGRG1, AGAP2, AKR7L, ALDH5A1, ALDOB, ALOX5AP, AMIGO3, ANGPTL6, ANXA8, APLN, APOL6, ART1, ASZ1, ATG5, ATP1A1, AVEN, B3GNT9, BAG3, BAHCC1, BICRAL, BMF,
BMP2, BNIP5, BTNL2, BTNL8, C17orf113, C19orf33, C2orf42, C6orf58, CACNA1S, CALHM3, CARD18, CCDC134, CCDC154, CCDC17, CCDC177, CCT5, CD38, CDC42EP2, CDIP1, CFAP36, CFAP65, CGRRF1, CHRND, CHRNG, CIBAR2,
CIROZ, CKM, CLASP1, CLIP4, CNDP1, CNGA4, CNTN6, COX4I2, COX8C, CPA5, CPSF4L, CREBRF, CRIP1, CRYZ, CTAGE9, CTNNBL1, CTXND1, CYP1A2, DAO, DBX2, DCAF4, DDI1, DDX4, DEFB107B, DHRS9,
DLK2, DLL4, DNAJB12, DNASE1L1, DOK7, DPRX, DSG3, DUSP10, DYNLT1, ECT2, EIF3D, EIF3L, EPRS1, ERICH3, ERVFRD-1, FAM167A, FBXO16, FBXW10, FIGNL1, FNIP1, FSCN2, FSD2, FSIP1, GALNTL5, GALR2,
GATAD2A, GATAD2B, GBA3, GBP1, GBP3, GCOM1, GFOD2, GFRA4, GOLGA6L4, GPR22, GPR83, GRM2, GRXCR1, GUCY2D, GZMM, H2AZ2, HEPHL1, HES7, HSPB9, IFITM10, IFITM5, IFNE, IFT20, IL17RE, IL37,
IMPG2, ITPRID1, IZUMO4, KCNC2, KCNF1, KCNJ10, KCNRG, KCNU1, KDM4B, KIR3DL2, KIRREL3, KLB, KLF2, KRT24, KRT86, LAMB2, LAMB4, LCN2, LCNL1, LGI1, LHFPL7, LMOD2, LORICRIN, LOX, LPP,
LRRC31, LRRC71, LY6G6D, MAGEB17, MAPK10, MAPK9, MAS1, MASP2, MDGA2, METTL14, MFAP5, MIA, MRC2, MRFAP1L1, MRTFA, MS4A3, MSANTD3, MSH5, MSLN, MT1HL1, MT1M, MUC1, MYEOV, NAA11, NCAM1,
NCOA1, NEFM, NIM1K, NOTCH2NLB, NPFF, NPHS2, NPY2R, NR4A3, NRIP2, NRN1, NUTM2A, OAS1, OGT, OPRK1, OR2D2, OR4D1, OR5H6, OR7D2, PATE2, PDIA2, PLXNA3, PON1, PPIAL4H, PPP1R3A, PRDM6,
PRELP, PRICKLE2, PROZ, PRR14, PRTN3, PTBP2, PTGR3, PTGS1, PTPRH, RAB11FIP4, RAB6D, RBPMS, RDH8, RECQL4, RGCC, RNASEH2B, RNF112, RSAD2, SCIN, SEL1L2, SELPLG, SEMA4A, SEMA4C, SERPINB5, SH2D4A,
SHC4, SHLD1, SHOX2, SLC16A11, SLC22A11, SLC22A16, SLC30A5, SLC39A12, SLC46A2, SLC6A4, SLC9A8, SMIM17, SMIM41, SNCG, SNRK, SPACA3, SPDEF, SPDYE6, SPINK13, SRL, STAB1, STAB2, STAR, STARD6, STRAP,
TADA3, TAF5L, TAF9B, TAS2R42, TBC1D3I, TBX15, TBXA2R, TEKT2, TEPSIN, TGDS, THAP2, TIGD3, TLR5, TMEM229A, TMEM270, TMEM275, TMPRSS11D, TMPRSS6, TNFSF4, TPTE, TRA2A, TRADD, TRIM10, TRIM15, TRIM36,
TRIM5, TRIM73, TSHZ1, TSPAN16, TUBB8, VAX2, VCP, VCX3B, VIT, VLDLR, WASHC5, XK, XKR9, ZDHHC24, ZMYND12, ZNF423, ZNF454, ZNF575, ZNF593OS, ZNF705A, ZP2
